MAP4K2
Homo sapiens, Harmonizome dataset LINCS L1000 CMAP CRISPR Knockout Consensus Signatures

mitogen-activated protein kinase kinase kinase kinase 2. The protein encoded by this gene is a member of the serine/threonine protein kinase family. Although this kinase is found in many tissues, its expression in lymphoid follicles is restricted to the cells of germinal centre, where it may participate in B-cell differentiation. This kinase can be activated by TNF-alpha, and has been shown to specifically activate MAP kinases. This kinase is also found to interact with TNF receptor-associated factor 2 (TRAF2), which is involved in the activation of MAP3K1/MEKK1. Alternative splicing results in multiple transcript variants. [provided by RefSeq, Apr 2015] (NCBI Entrez Gene Database, 5871)

Link: https://ncbi.nlm.nih.gov/gene/5871
Set type: gene perturbation
Association: gene-gene associations by differential expression of gene A following perturbation of gene B
Measurement: gene expression by L1000 assay

Increased expression (249):
S100P, NEBL, LCN2, COG7, S100A9, MAGEA3, MUC5B, ADO, LTF, GPM6B, MMP12, CEACAM5, PRKCA, PRAME, DEFB1, TUBB2A, RGCC, AQP3, ITM2C, MAL, RNF167, KLK10, FXYD3, SCNN1A, CSGALNACT1,
SPOCK2, ALDH5A1, ACTA2, CXCL1, BAMBI, KYNU, S100A8, ZNF652, STEAP1, GPR137B, QPCT, LAMP3, ID4, MSMB, CSTA, CAMK2N1, CYP4B1, CALB1, CXCL5, CCND1, C5AR1, ALOX5AP, DAXX, SLPI, XPO7,
TADA2A, ATXN1, SPARC, ZFP36L2, S100A12, CEACAM6, CH25H, TARP, NFATC3, AKAP12, HSD11B2, AOC1, S100A7, CCL4, LMCD1, SELENOP, LEFTY1, ARPP19, RAB11FIP1, SERPINB6, GZMB, MME, NPIPB3, DHRS9, PLK1,
LRRN3, USP18, BPHL, IFI27, TACSTD2, LAMC2, BIRC3, SERPINA1, PDE4D, S100A14, STON1, FAXDC2, SLC22A4, HSPA2, FCGR3B, DPEP1, ELF3, PEG3, FEZ1, PON2, RNASET2, WIPI1, TSPAN1, ANXA6, MAGEA12,
PCDH9, CST7, SLC4A1, KRT5, FAR2, FERMT1, PRKCQ, PIP5K1B, IGFBP2, GPI, BDH2, MAN1C1, GREB1, IL2RG, GPR171, MYO5A, FLNA, LINC00623, COCH, EGR2, MUC16, PTCH1, SOBP, ABCG2, PLCB1,
MYO1D, TFDP2, SORD, MLF1, PNMA8A, WFDC1, ECI2, LZTS3, SYT1, TCN1, SLC12A2, LRP4, ADH5, MMP7, DDX11, IL10RB, ATP6V0D1, OGDHL, BLNK, UBFD1, TSPAN8, ALDH3B1, SYNGR3, MAP2K6, GUCY1A1,
BCAS1, AMZ2, FOXC1, NKX3-1, SMARCD2, HSP90B2P, GDI2, TUBB2B, WASHC4, CLDN10, CYTIP, PCSK1N, MSMO1, BCL3, INAVA, CST1, THEMIS2, KLK11, FAM107A, CXCL3, PCCA, SLA, KRT6A, FGFR3, FYCO1,
CARHSP1, PRKD1, TCF21, KLK6, RNF144A, CYP27B1, ZNF426, SLC39A4, DNAJC6, AGR2, ITK, SGPL1, TREM1, H2AC25, LCK, SLC39A8, SPON1, DHTKD1, CXCL8, CTSS, ITGB4, IRF6, GABARAPL1, ESRP1, TXNL4B,
SOSTDC1, R3HDM2, HEPH, ZMAT3, NCF2, SLAMF7, MYCL, MX1, FCGBP, UCHL1, RARRES1, TRIM29, DNAJC12, EGFL6, SPATA2L, CLEC11A, QPRT, ACOT7, COBL, TP53I3, RNF125, BCL2A1, NIP7, TFF1, POPDC3,
FOSL2, SELL, PTGER2, GNG7, TPM4, SORBS1, TMPRSS2, SERINC5, TMEM47, DRC9, RPS6KA2, CD14, ACSF2, CETN2, HLA-DRB1, DLK1, IVNS1ABP, NKX2-1, KRT13, CORO1A, TWIST1, S100B, SNHG32, MAF

Decreased expression (249):
CPB1, LSM5, RNPS1, CHIC2, DNAJA3, ARHGAP29, PLK2, CEBPA, GNG11, LOX, PLIN1, HSD17B2, ZBTB18, SKIC2, SCGB1D2, MTCL1, CILP, SLC75A1, CXCL9, ZDHHC6, KANK1, CNN3, CD36, ANKRD10, PCGF3,
SLC38A1, HSPB1, ADIPOQ, TFPI, RUFY3, PEG10, SOX11, PLAAT3, RTN2, RGS13, TBC1D9, DDAH1, MET, CCNL2, IKBKE, CXCL14, CGA, ADGRF5, SLC29A1, HNRNPR, MAN2A1, APOC1, BTBD3, P3H2, GLS,
FST, ATP13A3, DUSP1, BST2, AVL9, NUDT9, RAD21, PAX6, SLBP, TCERG1, HAUS3, KCNS3, YTHDC2, CHAC1, COMP, TRIO, TMEM158, CCNG2, DCLK1, TIMP3, TACC3, MIR22HG, MRPS30, ASPH, FABP4,
SCGN, AXL, TNFRSF25, CTSZ, PTGS2, SLTM, CD55, UGT2A3, DGKD, DVL1, USO1, TMEM165, HK2, VTCN1, XIC, TFF2, TARDBP, ABCB6, EDRF1, ENPP1, HYI, SEH1L, EXT1, EPS8, UBP1,
PIGG, MGAT4B, KIF14, TMEM259, SFRP1, ACSL5, CD40, NME3, PPARG, ANXA10, PPP1R1A, HHEX, NMU, PCDH17, TENT4A, MRPL20, TTR, PAPOLA, RAD23B, SUN1, NEUROD1, OLFML2A, THBS4, CNPY3, NDUFB6,
SCGB2A2, SUB1, IMPA2, PHACTR2, SLC20A1, CDK11A, VEGFC, EFR3A, CLGN, MBL2, PTP4A3, SLC25A13, ABCC4, LOXL1, CLSTN2, HMGB2, STAP2, CHI3L1, SCAF4, APOB, C4BPB, NSD2, OLFM1, TNC, SH3BGRL3,
BMP2K, CRLF1, TRMT11, SPDL1, NKTR, RP2, EIF1AX, CITED2, CCL19, CELP, DGKZ, RASGRP2, PDGFC, TPSAB1, PLEKHM1, RND3, DEPP1, HPN, NEDD4, LGR4, EREG, TAGLN, H1-0, FIS1, IGFBP1,
DKK1, BTK, MTA1, NECTIN3, PRELID3B, HOXD1, MXRA8, DUSP5, SUV39H1, IPO13, FGFR1, CXCL10, FAM13A, DHX15, LRP8, SNRPA1, INSIG1, ABLIM3, HNRNPK, TXNRD1, ANKRD1, EMID1, FRY, MGST2, SPINK1,
ENAH, SLC38A4, LYN, KRT34, IGHMBP2, EML3, MAN2C1, PLAAT4, CAPN15, PRSS1, CST6, PLXND1, EXOC7, SMPDL3A, UGT2B28, PPP1R3C, ELN, ACSL4, ABCD3, PLXNA2, SLC35D1, NEAT1, CIDEA, NAV2, NUP54,
LY6E, CERS4, DAZAP1, RXRA, SGK1, APOA2, LAMP2, NINJ2, MRPL12, GKN1, MYBPC2, PLOD2, LRRC17, PTP4A2, PPFIA4, RERE, STC2, SDF4, THOC6, FBN2, NR4A2, ITGA7, GABRE, AZGP1
